BRD-K88510285_B675700.cdx_RMUGS_6.0_h_0.04_um
Homo sapiens, Harmonizome dataset LINCS L1000 CMAP Signatures of Differentially Expressed Genes for Small Molecules

Set type: small molecule perturbation
Association: gene-small molecule associations by differential expression of gene following small molecule perturbation
Measurement: gene expression by L1000 assay

Increased expression (82):
- 1060P11.3
- ABHD4 (abhydrolase domain containing 4, N-acyl phospholipase B)
- ADM (adrenomedullin)
- AKR1C1 (aldo-keto reductase family 1 member C1)
- AKR1C2 (aldo-keto reductase family 1 member C2)
- AKR1C3 (aldo-keto reductase family 1 member C3)
- ASNS (asparagine synthetase (glutamine-hydrolyzing))
- ATF3 (activating transcription factor 3)
- BAG3 (BAG cochaperone 3)
- BAMBI (BMP and activin membrane bound inhibitor)
- CA12 (carbonic anhydrase 12)
- CA2 (carbonic anhydrase 2)
- CCL2 (C-C motif chemokine ligand 2)
- CD163 (CD163 molecule)
- CD44 (CD44 molecule (IN blood group))
- CD55 (CD55 molecule (Cromer blood group))
- CEMIP (cell migration inducing hyaluronidase 1)
- CHAC1 (ChaC glutathione specific gamma-glutamylcyclotransferase 1)
- CHI3L1 (chitinase 3 like 1)
- CHIC2 (cysteine rich hydrophobic domain 2)
- CKS2 (CDC28 protein kinase regulatory subunit 2)
- CLDN10 (claudin 10)
- CLIC4 (CLIC family member 4)
- CXCL2 (C-X-C motif chemokine ligand 2)
- CXCL8 (C-X-C motif chemokine ligand 8)
- CYP1B1 (cytochrome P450 family 1 subfamily B member 1)
- DDIT3 (DNA damage inducible transcript 3)
- DDIT4 (DNA damage inducible transcript 4)
- DKK1 (dickkopf Wnt signaling pathway inhibitor 1)
- DLC1 (DLC1 Rho GTPase activating protein)
- DNAJB9 (DnaJ heat shock protein family (Hsp40) member B9)
- DSE (dermatan sulfate epimerase)
- DUSP1 (dual specificity phosphatase 1)
- EDN1 (endothelin 1)
- F3 (coagulation factor III, tissue factor)
- FHL2 (four and a half LIM domains 2)
- FOSL1 (FOS like 1, AP-1 transcription factor subunit)
- GADD45A (growth arrest and DNA damage inducible alpha)
- GADD45B (growth arrest and DNA damage inducible beta)
- GCLM (glutamate-cysteine ligase modifier subunit)
- GDF15 (growth differentiation factor 15)
- GRIA2 (glutamate ionotropic receptor AMPA type subunit 2)
- HBEGF (heparin binding EGF like growth factor)
- HMOX1 (heme oxygenase 1)
- HP (haptoglobin)
- HSPA1A (heat shock protein family A (Hsp70) member 1A)
- HSPA4L (heat shock protein family A (Hsp70) member 4 like)
- HSPA8 (heat shock protein family A (Hsp70) member 8)
- HSPD1 (heat shock protein family D (Hsp60) member 1)
- IER3 (immediate early response 3)
- IFI30 (IFI30 lysosomal thiol reductase)
- IFRD1 (interferon related developmental regulator 1)
- JMJD6 (jumonji domain containing 6, arginine demethylase and lysine hydroxylase)
- JUN (Jun proto-oncogene, AP-1 transcription factor subunit)
- JUNB (JunB proto-oncogene, AP-1 transcription factor subunit)
- MAP1LC3B (microtubule associated protein 1 light chain 3 beta)
- MAP7 (microtubule associated protein 7)
- MLLT11 (MLLT11 transcription factor 7 cofactor)
- MOB4 (MOB family member 4, phocein)
- MSX1 (msh homeobox 1)
- NFKBIA (NFKB inhibitor alpha)
- NNMT (nicotinamide N-methyltransferase)
- NQO1 (NAD(P)H quinone dehydrogenase 1)
- PLIN2 (perilipin 2)
- PLK2 (polo like kinase 2)
- PMAIP1 (phorbol-12-myristate-13-acetate-induced protein 1)
- PRDX2 (peroxiredoxin 2)
- PTGS2 (prostaglandin-endoperoxide synthase 2)
- RNF114 (ring finger protein 114)
- RSL1D1 (ribosomal L1 domain containing 1)
- SEL1L3 (SEL1L family member 3)
- SH3YL1 (SH3 and SYLF domain containing 1)
- SLC3A2 (solute carrier family 3 member 2)
- SLC7A11 (solute carrier family 7 member 11)
- SNX13 (sorting nexin 13)
- SPAG9 (sperm associated antigen 9)
- SQSTM1 (sequestosome 1)
- TCIM (transcriptional and immune response regulator)
- TGFBI (transforming growth factor beta induced)
- TIPARP (TCDD inducible poly(ADP-ribose) polymerase)
- TPD52L1 (TPD52 like 1)
- UGCG (UDP-glucose ceramide glucosyltransferase)

Decreased expression (43):
ACP6, AK4, BCHE, C14orf132, CAP2, CAV1, CCL5, CELF2, CORO1A, CRIP2, CSRP1, CX3CR1, EFS, ERBB2, ERBB3, FBLN1, FGF9, GAS1, HMGA2, HNMT, HPGD, ID4, IFNAR1, INA, INHBB,
JAG1, NES, NVL, PAPSS2, PEG3, PIP, S100A7, SH3BGRL, SORL1, SPARCL1, SYNM, TGFBR3, TMPRSS3, TNS1, TNS3, TOX3, TRIL, WFDC1
